Organism: Homo sapiens
Source: Enrichr library LINCS L1000 Chem Pert
Set type: genes differentially expressed after treatment with a drug or compound
Resource: https://clue.io/

Up-regulated or higher (44):
CDKL3, PAGR1, ZNF83, ITGB3, SIGLEC8, IGFBP1, DKC1, ADAM28, GPRASP3, DLEC1, GATA3, RARB, ODAD2, CACNA1I, PTK2B, CCNB2, EDA, AP2S1, NR2F6, DNAJC9, ITIH4, PMPCA, PNLIPRP2, ALDH18A1, ELF5,
CACYBP, ZNF148, ZNF821, ADRA1A, IL16, BAD, KLHL26, NFKBIE, CENPN, TMEM109, ANXA11, NRG1, ANK1, CACNG4, SPICE1, ST3GAL6, CEP104, BAX, DDX19A

Down-regulated or lower (74):
- ADCY2 (adenylate cyclase 2)
- ADI1 (acireductone dioxygenase 1)
- AK2 (adenylate kinase 2)
- AKT1 (AKT serine/threonine kinase 1)
- ALDOB (aldolase, fructose-bisphosphate B)
- AMDHD2 (amidohydrolase domain containing 2)
- AP1S1 (adaptor related protein complex 1 subunit sigma 1)
- APMAP (adipocyte plasma membrane associated protein)
- APOA1 (apolipoprotein A1)
- APPBP2 (amyloid beta precursor protein binding protein 2)
- ATP2B2 (ATPase plasma membrane Ca2+ transporting 2)
- BEX4 (brain expressed X-linked 4)
- CCT8L2 (chaperonin containing TCP1 subunit 8 like 2)
- CCZ1 (CCZ1 vacuolar protein trafficking and biogenesis associated)
- CD55 (CD55 molecule (Cromer blood group))
- CDKN2D (cyclin dependent kinase inhibitor 2D)
- CHD8 (chromodomain helicase DNA binding protein 8)
- CHRNA4 (cholinergic receptor nicotinic alpha 4 subunit)
- CLN5 (CLN5 lysosomal BMP synthase)
- COPE (coat protein complex I subunit epsilon)
- CTBP2 (C-terminal binding protein 2)
- CTRB2 (chymotrypsinogen B2)
- DLD (dihydrolipoamide dehydrogenase)
- DTNA (dystrobrevin alpha)
- EBP (EBP cholestenol delta-isomerase)
- FAM149B1 (family with sequence similarity 149 member B1)
- FOXO3 (forkhead box O3)
- GRM5 (glutamate metabotropic receptor 5)
- H2BC8 (H2B clustered histone 8)
- HAVCR1 (hepatitis A virus cellular receptor 1)
- HDLBP (high density lipoprotein binding protein)
- HSPG2 (heparan sulfate proteoglycan 2)
- ICAM1 (intercellular adhesion molecule 1)
- IL6ST (interleukin 6 cytokine family signal transducer)
- ITCH (itchy E3 ubiquitin protein ligase)
- ITGA2B (integrin subunit alpha 2b)
- LAMB4 (laminin subunit beta 4)
- LDHC (lactate dehydrogenase C)
- LRFN4 (leucine rich repeat and fibronectin type III domain containing 4)
- NQO2 (N-ribosyldihydronicotinamide:quinone dehydrogenase 2)
- NUBP2 (NUBP iron-sulfur cluster assembly factor 2, cytosolic)
- NUMA1 (nuclear mitotic apparatus protein 1)
- OPRM1 (opioid receptor mu 1)
- PDE4DIP (phosphodiesterase 4D interacting protein)
- PEBP1 (phosphatidylethanolamine binding protein 1)
- PIGB (phosphatidylinositol glycan anchor biosynthesis class B)
- PLP1 (proteolipid protein 1)
- PLXNA1 (plexin A1)
- PLXNB1 (plexin B1)
- PODXL (podocalyxin like)
- POLR3F (RNA polymerase III subunit F)
- POU4F3 (POU class 4 homeobox 3)
- PPP1R14B (protein phosphatase 1 regulatory inhibitor subunit 14B)
- PPP1R7 (protein phosphatase 1 regulatory subunit 7)
- PTPN1 (protein tyrosine phosphatase non-receptor type 1)
- PUM2 (pumilio RNA binding family member 2)
- RASGRF1 (Ras protein specific guanine nucleotide releasing factor 1)
- RETREG2 (reticulophagy regulator family member 2)
- RFPL2 (ret finger protein like 2)
- RNASEH2A (ribonuclease H2 subunit A)
- RPL23AP7 (ribosomal protein L23a pseudogene 7)
- SLC26A1 (solute carrier family 26 member 1)
- SLC30A10 (solute carrier family 30 member 10)
- SLC38A6 (solute carrier family 38 member 6)
- SPINK2 (serine peptidase inhibitor Kazal type 2)
- SPPL2B (signal peptide peptidase like 2B)
- SQLE (squalene epoxidase)
- SRGN (serglycin)
- TDRD3 (tudor domain containing 3)
- TMEM97 (transmembrane protein 97)
- TMT1A (thiol methyltransferase 1A)
- ZNF783 (zinc finger protein 783)
- ZNHIT2 (zinc finger HIT-type containing 2)
- ZWINT (ZW10 interacting kinetochore protein)

Set: CPC007 A375 24H-BRD-K92470030-10.0
